# Methylprednisolone succinate_A498

Organism: Homo sapiens
Source: Harmonizome dataset Tahoe Therapeutics Tahoe 100M Perturbation Atlas
Set type: drug perturbation
Association: gene-drug perturbation associations by differential expression of gene following drug perturbation
Measurement: gene expression by RNA-seq

Methylprednisolone succinate perturbation in A498 cell line (Tahoe Therapeutics)

Increased expression (100):
HNRNPA2B1, ICAM1, GPC6, TRIO, VCAM1, GFPT1, FAT1, PPP1R15B, IGFN1, EXT1, CRIM1, RABGEF1, BIRC6, ANKRD33B, SPAG9, ANKRD10, PDLIM5, SPTBN1, MDM2, CLTC, RLIM, SUCO, TTC3, CPAP, UBQLN1,
SHB, PTPRJ, CADM1, RUNX2, ITGB1, RAB18, CTBP2, ATP13A3, ABTB2, TUFT1, PSME4, TSC22D2, WAC, NAV2, UBA6, PLEC, PBX1, TMED2, SBF2, PTPN12, BPNT2, AGAP1, DYRK3, TJP1, SOD2,
SCFD2, PALM2AKAP2, ANXA5, SND1, CXCL2, OTULIN, ELOVL5, ENTPD7, PPP1CB, SNX13, PALS2, TENT2, ARHGAP26, TGFB2, FAM91A1, VPS53, RNF220, NFKBIA, ZCCHC7, TENT4A, RBM39, KMT2C, FBXO32, BTAF1, CRY1,
ARHGAP17, CYP1B1, PRRC1, BZW1, HP1BP3, SEC31A, NDEL1, NR3C1, MON2, TCEA1, ZNF460, YTHDF3, BHLHE40, NAA35, FNDC3B, FAR1, HYCC2, TPST1, SEPTIN9, ARRDC3, TRA2B, SPTLC1, ACO1, USP36, ERBIN

Decreased expression (100):
VIM, ASPH, TMSB10, FTL, IGFBP3, GAPDH, UBC, B2M, RPS27A, POTEF, SPARC, CD44, HLA-B, HSPA5, RPL23, HSP90B1, CA12, PTMA, TXNRD1, EEF2, SCD, RPS6, JUN, CXCL8, PABPC1,
PFN1, CALR, RPS8, ARL6IP1, HSPB1, PKM, HSP90AB1, MT2A, EIF4A1, EIF1, CP, PDIA3, RPS19, CTSD, CALU, TPT1, RPLP1, RPL31, S100A6, RPLP2, S100A10, LOC112694756, APOL1, NPM1, RPL34,
RPL28, RPS4X, NAP1L1, NUCKS1, PDIA6, RPS5, RPL35A, NDRG1, PLIN2, RPL19, ACTG1, ENO1, PRRC2C, SERPINE1, RPL8, MGST1, RPL37A, PDIA4, MAP1B, FTH1, CHCHD2, ZFP36L1, LITAF, APP, CXXC1,
TKT, CBX3, RPS13, LMNA, RPL36A, RPS24, HLA-E, HLA-A, RTN4, RACK1, SPDYA, TOP2A, GNAS, ABCA1, CD63, IFITM3, S100A11, LDHA, HLA-C, IMMP2L, MARCKS, AHNAK, AKR1B1, TUBA1B, SERF2
